# serine GSE62673 mcf7:170

Organism: Homo sapiens
Source: Enrichr library MCF7 Perturbations from GEO
Set type: genes differentially expressed in MCF7 cells after a perturbation
Resource: http://www.ncbi.nlm.nih.gov/geo/

Up-regulated or higher (297):
AARS1, ABCA1, ABCG1, ABHD2, ACTMAP, ACTR1B, ADPRM, AGA, AHR, ALDH3A1, ALDH3B2, ANKRD11, ANXA3, APOD, APOM, ASNS, ASS1, ATF3, ATF4, ATG14, ATP2C2, AUH, BAG1, BBC3, BBOF1,
BBS1, BCL2L1, BCL2L2, BCL6, BDKRB2, BIRC3, BLNK, BTG1, BTG2, C2orf68, C8orf33, CALCOCO1, CAMKMT, CAP2, CAPN9, CARF, CARS1, CBS, CBX4, CCL20, CCNB1IP1, CCNG2, CCT6B, CD44, CD55,
CDK7, CDKN1B, CEACAM6, CEBPB, CEBPG, CHAC1, CHIC2, CHMP1B, CIRSR, CLGN, CLIC4, CLIP1, CLK1, CLK4, COL6A3, COQ4, CTBS, CTNND2, CYP1A1, DCAF16, DCLK1, DCTN4, DCUN1D2, DDHD2, DDIT3,
DDIT4, DDX43, DDX60, DELE1, DEPTOR, DET1, DHRS2, DHRS3, DIDO1, DIRAS2, DNAJB6, DNAJB9, ECI1, EFHD1, EFNA1, EIF1, EIF4EBP1, ELAPOR1, ELF3, EPAS1, EPHX2, EPRS1, F7, FAS, FBXL8,
FGF13, FILIP1L, GABPB1-IT1, GADD45A, GARS1, GDF15, GDPD3, GOLM1, GOSR1, GPR87, GTPBP2, H2AC25, H2AC6, H2AC7, H2AC8, H2BC17, H2BC21, H2BC4, H2BC8, H3C10, H4C8, HERPUD1, HOXA5, IARS1, IER5,
IFIT1, IFT20, IGFBP4, IMPACT, ING3, INHBE, IRF9, JUN, KAT2B, KCNE4, KDM4A, KHDC4, KIT, KLF5, KLHL24, KMO, LAMP3, LCN2, LETMD1, LHPP, LIAS, LIMA1, LOC100507619, LOC202181, LONP1,
LONP2, LRIF1, LYRM9, LZTFL1, MAP1LC3B, MARCHF8, MARF1, MARS1, MB, MED23, MGLL, MID1IP1, MKNK2, MLPH, MTHFD2, MVP, MYBL1, N4BP2L2, N4BP3, NAPA, NAV2, NEAT1, NEDD9, NFKBIL1, NIBAN1,
NPDC1, NUPR1, OAS1, OGT, PARP6, PBLD, PCDHA1, PCGF1, PCK2, PEX11B, PGCKA1, PHACTR2, PHGDH, PLAC1, PLD3, PLGLA, PNRC1, PPP1R15A, PSD3, PSPH, PYROXD1, R3HDM2, RAB26, RAB33B, RB1CC1,
RBCK1, RCBTB1, RIN2, RNF187, RNF31, RNF41, RPS6KA2, RRAGC, RSBN1, RSL24D1, RSRP1, S100P, SARS1, SAT1, SAV1, SCRN3, SENP6, SESN1, SF3A2, SGPP1, SH3GLB2, SH3YL1, SHMT2, SLC19A2, SLC1A4,
SLC1A5, SLC25A36, SLC25A38, SLC35E2A, SLC35E2B, SLC35F5, SLC3A2, SLC7A11, SLC7A5, SLK, SLPI, SMPDL3A, SNAPC1, SNHG32, SOX9, SPACA9, SULF1, SYF2, SYNE3, TAF1A, TAGLN, TARS1, TES, TESMIN, TGFBI,
TLN1, TMEM254, TMEM267, TMEM268, TMEM39A, TMEM80, TNFSF10, TNXB, TP53, TPK1, TRAPPC13, TRIB3, TRMT11, TSC1, TSC22D3, TTC19, TTC33, TTLL1, TXNIP, TYRP1, UFM1, ULK1, VAMP2, VEGFA, VEZF1,
VN1R1, VTCN1, WARS1, WARS2, WDR19, WDR45, WSB1, XAB2, XPOT, YARS1, YPEL1, ZFAND1, ZFC3H1, ZFYVE26, ZNF140, ZNF184, ZNF227, ZNF263, ZNF282, ZNF33B, ZNF75D, ZNF767P

Down-regulated or lower (303):
ABHD3, ACAT2, ACD, ACOX2, ADA, AHSA1, AKAP12, ALDOC, AOX1, AP1G1, ARMCX2, ASCL1, ASF1B, ATAD2, B4GALNT1, BASP1, BLM, BNIP3, BRINP2, BRINP3, CACNB3, CAMK1, CARHSP1, CCNB2, CCND3,
CCNE1, CCNE2, CDC20, CDC45, CDC6, CDCA3, CDH3, CDKN3, CENPI, CEP55, CHORDC1, CHRNA5, CMC2, COCH, CORO1C, COTL1, CSPG5, CSRP2, CTPS1, CXCR4, CYB5B, CYBC1, CYP51A1, DARS2, DBI,
DBN1, DCTPP1, DCXR, DEF8, DHCR24, DHCR7, DHFR, DHX15, DHX9, DLEU2L, DLGAP5, DNAJA1, DNMT3B, DOC2A, DOLK, DONSON, DSN1, DYNLL1, EAF2, EBP, ECI2, EGR1, EGR3, EIF5, ELOVL6,
EMG1, ENO1, ENO2, ENTREP3, ERCC6L, EXO1, FADS1, FAH, FANCI, FARSA, FASTKD1, FDPS, FEN1, FGD1, FHOD1, FIRRM, FSCN1, FSD1, GAL, GALE, GALK1, GDF1, GEMIN6, GINS1, GINS2,
GINS3, GINS4, GJA1, GLA, GMNN, GNG4, GPATCH2, HAUS7, HELLS, HJURP, HNRNPA2B1, HSD17B6, HSP90AA1, HSP90AB1, HSPA14, HSPA2, HSPE1, HSPH1, HTRA1, HYAL2, HYAL3, ICAM3, IER3, IGFLR1, INSIG1,
INTS8, ISOC2, ISYNA1, JPT1, KCNH2, KCNJ8, KCNS3, KDELR3, KIF20A, KIF3C, KPTN, KREMEN2, LARS2, LHX2, LOC100506935, LRP8, MAGED4B, MAP3K6, MAP4K2, MBOAT7, MCM10, MCM3, MCM4, MCM6, MCM7,
MDC1, MELK, METTL1, MFAP2, MICA, MICALL2, MICB, MKI67, MLLT11, MMD, MRPL19, MRPL35, MRPS17, MRPS28, MSH2, MSMB, MSMO1, MSRB1, MTHFD1, MTMR11, MUM1, MXRA7, MYBL2, NAA10, NCAPD3,
NCAPG2, NCS1, NDRG2, NDRG4, NDUFAF4, NES, NFE2L3, NFS1, NMU, NOL3, NOP2, NRGN, NUP155, NUP93, NXN, OGFRL1, OIP5, OLFML2A, PAGR1, PANX1, PAOX, PAQR4, PARP1, PASK, PCNA,
PCOLCE, PCYOX1L, PDE9A, PDK3, PGBD5, PHKG2, PHLDA2, PHTF1, PIMREG, PLEKHO1, PLOD1, PNP, POLA1, POLA2, POLE2, POLR2L, POP4, PTTG1, PTTG3P, PWP2, PXMP4, PYGL, QPRT, RAB8B, RAD51B,
RAD54B, RAD54L, RBM14, RBM38, RECQL4, RFC5, RGS19, RHOBTB2, RIBC2, RMI1, RNASEH2A, RPA1, RPP40, RRM2, RSRC1, SACS, SALL2, SCD, SDF2L1, SERPINH1, SFN, SGK1, SIPA1, SKP2, SLC12A2,
SLC12A8, SLC25A10, SLC26A2, SLC29A1, SLC29A2, SLC39A4, SLC52A2, SLC68A1, SLCO4A1, SNRNP25, SNRNP40, SNRPA1, SPAG4, SPATA2L, SPHK1, SQLE, SRGAP2, SRSF2, STRA13, TACC3, TCP1, TDRD7, TESC, TEX2, TFDP1,
TIPIN, TK1, TM7SF2, TMEM121, TMEM160, TMEM223, TMPRSS3, TMSB15A, TNNT1, TP53BP1, TPST1, TPST2, TRIP13, TSEN34, TTI1, TUBA4A, TUBB2A, TUBB3, TUBB4B, TUBB6, TUBG1, UBL5, UCK2, UEVLD, UTP18,
WDR76, WDR77, ZWILCH

Study: GSE62673
